Gene set: CPC010 MCF7 24H-BRD-K99582188-10.0
Species: Homo sapiens
Database: Enrichr library LINCS L1000 Chem Pert
Set type: genes differentially expressed after treatment with a drug or compound
Resource: https://clue.io/

Up-regulated or higher (120):
- GREM2 (gremlin 2, DAN family BMP antagonist)
- AMACR (alpha-methylacyl-CoA racemase)
- CCL5 (C-C motif chemokine ligand 5)
- JUN (Jun proto-oncogene, AP-1 transcription factor subunit)
- ZSCAN16 (zinc finger and SCAN domain containing 16)
- MISP (mitotic spindle positioning)
- APOE (apolipoprotein E)
- CD40 (CD40 molecule)
- CEP76 (centrosomal protein 76)
- CCL25 (C-C motif chemokine ligand 25)
- GNL3L (G protein nucleolar 3 like)
- CDC14A (cell division cycle 14A)
- CASP1 (caspase 1)
- CSPG5 (chondroitin sulfate proteoglycan 5)
- RBM15B (RNA binding motif protein 15B)
- RTL8C (retrotransposon Gag like 8C)
- CASP10 (caspase 10)
- ADCY2 (adenylate cyclase 2)
- ATP2B1 (ATPase plasma membrane Ca2+ transporting 1)
- SNCA (synuclein alpha)
- PTK2B (protein tyrosine kinase 2 beta)
- BHLHE40 (basic helix-loop-helix family member e40)
- CEP43 (centrosomal protein 43)
- DUSP22 (dual specificity phosphatase 22)
- CYP2W1 (cytochrome P450 family 2 subfamily W member 1)
- IGFBP1 (insulin like growth factor binding protein 1)
- SYNGR3 (synaptogyrin 3)
- HNF4G (hepatocyte nuclear factor 4 gamma)
- BIRC3 (baculoviral IAP repeat containing 3)
- FGL1 (fibrinogen like 1)
- DLGAP4 (DLG associated protein 4)
- DYNC2LI1 (dynein cytoplasmic 2 light intermediate chain 1)
- IFNGR1 (interferon gamma receptor 1)
- DNAJC6 (DnaJ heat shock protein family (Hsp40) member C6)
- ADH5 (alcohol dehydrogenase 5 (class III), chi polypeptide)
- ERLIN1 (ER lipid raft associated 1)
- EXD3 (exonuclease 3'-5' domain containing 3)
- JPT2 (Jupiter microtubule associated homolog 2)
- DAPK1 (death associated protein kinase 1)
- PTGDR (prostaglandin D2 receptor)
- ESRRG (estrogen related receptor gamma)
- PRCP (prolylcarboxypeptidase)
- B9D2 (B9 domain containing 2)
- ZZEF1 (zinc finger ZZ-type and EF-hand domain containing 1)
- TCF12 (transcription factor 12)
- CCR9 (C-C motif chemokine receptor 9)
- CACNG5 (calcium voltage-gated channel auxiliary subunit gamma 5)
- C11orf71 (chromosome 11 open reading frame 71)
- ALMS1 (ALMS1 centrosome and basal body associated protein)
- PROS1 (protein S)
- GUCY1B1 (guanylate cyclase 1 soluble subunit beta 1)
- SMNDC1 (survival motor neuron domain containing 1)
- CBLL1 (Cbl proto-oncogene like 1)
- DDX31 (DEAD-box helicase 31)
- SLC27A3 (solute carrier family 27 member 3)
- BCAT2 (branched chain amino acid transaminase 2)
- NPFFR1 (neuropeptide FF receptor 1)
- DRD2 (dopamine receptor D2)
- ABCA6 (ATP binding cassette subfamily A member 6)
- DCAF10 (DDB1 and CUL4 associated factor 10)
- BUB1 (BUB1 mitotic checkpoint serine/threonine kinase)
- ACACA (acetyl-CoA carboxylase alpha)
- CROCC (ciliary rootlet coiled-coil, rootletin)
- FBXL12 (F-box and leucine rich repeat protein 12)
- NVL (nuclear VCP like)
- DLGAP2 (DLG associated protein 2)
- COL8A2 (collagen type VIII alpha 2 chain)
- CHRNG (cholinergic receptor nicotinic gamma subunit)
- PCLAF (PCNA clamp associated factor)
- HSBP1 (heat shock factor binding protein 1)
- CDC25B (cell division cycle 25B)
- TIPARP (TCDD inducible poly(ADP-ribose) polymerase)
- HAUS6 (HAUS augmin like complex subunit 6)
- PRKAG2 (protein kinase AMP-activated non-catalytic subunit gamma 2)
- DNMT3L (DNA methyltransferase 3 like)
- CDHR1 (cadherin related family member 1)
- CASP5 (caspase 5)
- BLNK (B cell linker)
- PNP (purine nucleoside phosphorylase)
- POU5F1P4 (POU class 5 homeobox 1 pseudogene 4)
- ATXN1 (ataxin 1)
- CNTN2 (contactin 2)
- MAIP1 (matrix AAA peptidase interacting protein 1)
- UBQLN2 (ubiquilin 2)
- APEH (acylaminoacyl-peptide hydrolase)
- CREB1 (cAMP responsive element binding protein 1)
- C2CD5 (C2 calcium dependent domain containing 5)
- ZSCAN12 (zinc finger and SCAN domain containing 12)
- FAH (fumarylacetoacetate hydrolase)
- PPP2R5D (protein phosphatase 2 regulatory subunit B'delta)
- CRIM1 (cysteine rich transmembrane BMP regulator 1)
- ASRGL1 (asparaginase and isoaspartyl peptidase 1)
- GULP1 (GULP PTB domain containing engulfment adaptor 1)
- ITGAE (integrin subunit alpha E)
- FOXC2 (forkhead box C2)
- ABCA5 (ATP binding cassette subfamily A member 5)
- CCL18 (C-C motif chemokine ligand 18)
- BTNL2 (butyrophilin like 2)
- STK10 (serine/threonine kinase 10)
- MELK (maternal embryonic leucine zipper kinase)
- AKR1C2 (aldo-keto reductase family 1 member C2)
- FDFT1 (farnesyl-diphosphate farnesyltransferase 1)
- WDTC1 (WD and tetratricopeptide repeats 1)
- DPT (dermatopontin)
- BLOC1S1 (biogenesis of lysosomal organelles complex 1 subunit 1)
- SMC1A (structural maintenance of chromosomes 1A)
- CAV2 (caveolin 2)
- ZYX (zyxin)
- DPM2 (dolichyl-phosphate mannosyltransferase subunit 2, regulatory)
- GOLPH3L (golgi phosphoprotein 3 like)
- RASGRP2 (RAS guanyl releasing protein 2)
- ARID5B (AT-rich interaction domain 5B)
- TRIM13 (tripartite motif containing 13)
- GRID2 (glutamate ionotropic receptor delta type subunit 2)
- PACSIN3 (protein kinase C and casein kinase substrate in neurons 3)
- CTRB2 (chymotrypsinogen B2)
- HSD17B11 (hydroxysteroid 17-beta dehydrogenase 11)
- EHMT1 (euchromatic histone lysine methyltransferase 1)
- USP14 (ubiquitin specific peptidase 14)
- BTF3P11 (basic transcription factor 3 pseudogene 11)

Down-regulated or lower (104):
- GNB3 (G protein subunit beta 3)
- DCAKD (dephospho-CoA kinase domain containing)
- MAPK9 (mitogen-activated protein kinase 9)
- MBTPS1 (membrane bound transcription factor peptidase, site 1)
- STAT5B (signal transducer and activator of transcription 5B)
- ETV1 (ETS variant transcription factor 1)
- PPP1R14B (protein phosphatase 1 regulatory inhibitor subunit 14B)
- ANKRD13C-DT (ANKRD13C divergent transcript)
- ANKRD12 (ankyrin repeat domain 12)
- TGFBR2 (transforming growth factor beta receptor 2)
- GARNL3 (GTPase activating Rap/RanGAP domain like 3)
- TRAM2 (translocation associated membrane protein 2)
- ADCY1 (adenylate cyclase 1)
- ARIH2 (ariadne RBR E3 ubiquitin protein ligase 2)
- ZC2HC1C (zinc finger C2HC-type containing 1C)
- ATRX (ATRX chromatin remodeler)
- AHCYL2 (adenosylhomocysteinase like 2)
- IFNA2 (interferon alpha 2)
- EIF4G1 (eukaryotic translation initiation factor 4 gamma 1)
- PEX11A (peroxisomal biogenesis factor 11 alpha)
- INSIG1 (insulin induced gene 1)
- H2BC5 (H2B clustered histone 5)
- DEGS1 (delta 4-desaturase, sphingolipid 1)
- GFI1B (growth factor independent 1B transcriptional repressor)
- ZDHHC6 (zDHHC palmitoyltransferase 6)
- CENPA (centromere protein A)
- CDH18 (cadherin 18)
- CES3 (carboxylesterase 3)
- CLCNKB (chloride voltage-gated channel Kb)
- MRM2 (mitochondrial rRNA methyltransferase 2)
- CNOT4 (CCR4-NOT transcription complex subunit 4)
- ANO10 (anoctamin 10)
- BCAR3 (BCAR3 adaptor protein, NSP family member)
- DBN1 (drebrin 1)
- CCDC144A (coiled-coil domain containing 144A)
- CAPN3 (calpain 3)
- ASB4 (ankyrin repeat and SOCS box containing 4)
- SACK1E (scaffolding CK1 anchoring protein E)
- DUSP7 (dual specificity phosphatase 7)
- TOR1A (torsin family 1 member A)
- TIMM17B (translocase of inner mitochondrial membrane 17B)
- BCL6 (BCL6 transcription repressor)
- ANXA3 (annexin A3)
- FLAD1 (flavin adenine dinucleotide synthetase 1)
- ACTR5 (actin related protein 5)
- PTPN21 (protein tyrosine phosphatase non-receptor type 21)
- GUCY1A2 (guanylate cyclase 1 soluble subunit alpha 2)
- IKBKE (inhibitor of nuclear factor kappa B kinase subunit epsilon)
- PTPRC (protein tyrosine phosphatase receptor type C)
- GABRG2 (gamma-aminobutyric acid type A receptor subunit gamma2)
- RALA (RAS like proto-oncogene A)
- ATOX1 (antioxidant 1 copper chaperone)
- GMIP (GEM interacting protein)
- FOLH1 (folate hydrolase 1)
- GDF2 (growth differentiation factor 2)
- ANKHD1 (ankyrin repeat and KH domain containing 1)
- TM9SF3 (transmembrane 9 superfamily member 3)
- KIFBP (kinesin family binding protein)
- ATP8B4 (ATPase phospholipid transporting 8B4 (putative))
- GPX7 (glutathione peroxidase 7)
- ARL1 (ARF like GTPase 1)
- ACTA1 (actin alpha 1, skeletal muscle)
- ADGRA2 (adhesion G protein-coupled receptor A2)
- AMD1 (adenosylmethionine decarboxylase 1)
- ADGRE3 (adhesion G protein-coupled receptor E3)
- ADAM5 (ADAM metallopeptidase domain 5 (pseudogene))
- ARHGAP26 (Rho GTPase activating protein 26)
- FXYD3 (FXYD domain containing ion transport regulator 3)
- ACTB (actin beta)
- MYCBP (MYC binding protein)
- GNPDA1 (glucosamine-6-phosphate deaminase 1)
- PAFAH1B3 (platelet activating factor acetylhydrolase 1b catalytic subunit 3)
- SNHG20 (small nucleolar RNA host gene 20)
- NFIB (nuclear factor I B)
- GAS7 (growth arrest specific 7)
- ELF5 (E74 like ETS transcription factor 5)
- EXOC2 (exocyst complex component 2)
- GNPAT (glyceronephosphate O-acyltransferase)
- ANKLE2 (ankyrin repeat and LEM domain containing 2)
- OXCT1 (3-oxoacid CoA-transferase 1)
- TFDP1 (transcription factor Dp-1)
- PATJ (PATJ crumbs cell polarity complex component)
- EIF4EBP1 (eukaryotic translation initiation factor 4E binding protein 1)
- ARHGDIB (Rho GDP dissociation inhibitor beta)
- EED (embryonic ectoderm development)
- SLC35F2 (solute carrier family 35 member F2)
- ADPRM (ADP-ribose/CDP-alcohol diphosphatase, manganese dependent)
- FGFR4 (fibroblast growth factor receptor 4)
- AMH (anti-Mullerian hormone)
- H2BC12 (H2B clustered histone 12)
- LAGE3 (L antigen family member 3)
- AGGF1 (angiogenic factor with G-patch and FHA domains 1)
- COL4A6 (collagen type IV alpha 6 chain)
- ANKRD2 (ankyrin repeat domain 2)
- ALOX12B (arachidonate 12-lipoxygenase, 12R type)
- C2CD2 (C2 calcium dependent domain containing 2)
- FLJ11292
- CCT5 (chaperonin containing TCP1 subunit 5)
- CDC16 (cell division cycle 16)
- DLX4 (distal-less homeobox 4)
- HPCA (hippocalcin)
- CDC14A (cell division cycle 14A)
- FCAR (Fc alpha receptor)
- MPP3 (MAGUK p55 scaffold protein 3)
